Gene set: CPC006 HCT116 6H-mw-ras12-10.0
Species: Homo sapiens
Database: Enrichr library LINCS L1000 Chem Pert
Set type: genes differentially expressed after treatment with a drug or compound
Resource: https://clue.io/

Up-regulated or higher (100):
HEG1, PTK2B, BBS4, DNAI2, EZH2, MAPKAPK5-AS1, DNASE1L1, ABAT, CLEC4A, ESR1, CRBN, CD81, SLC22A1, SSTR3, BMP2K, PHGDH, EHMT1, CDHR1, ACAA2, CAST, C6orf62, ASXL2, C11ORF48, HLTF, POLD4,
FTSJ1, CCHCR1, CLN3, OSER1, SMC1A, ABCA1, HSP90B1, MFNG, SMC3, RBMX, HEBP1, PLEKHH3, CCKAR, TMEM230, ERLIN1, ARIH2, B3GALT1, TADA3, ANKRD12, DIPK2B, CMAS, ALDOB, LOXL1, ZNF586, RFX1,
HTR5A, CDC40, SYNGR3, ENPP1, BLTP1, CEP97, TMEM258, CAT, CBL, GAS2, ATP2B2, KIF5C, DDX18, ABHD2, STIMATE, AASS, AZGP1P1, SZRD1, HLF, HLA-DRA, IGHM, FAM149B1, BNC2, CLCNKB, ERGIC3,
FN1, FLAD1, AP1M2, CCL5, NPM1, CDC14B, DICER1, MYO10, ASB4, AMZ2, RB1, MNAT1, EP300, APMAP, CAPZA2, ADRA1A, IL16, EDA, POLE2, FRMPD1, RETREG2, OGT, EBAG9, NSUN6, ADH5

Down-regulated or lower (56):
- ADAM17 (ADAM metallopeptidase domain 17)
- ALAS1 (5'-aminolevulinate synthase 1)
- ALG6 (ALG6 alpha-1,3-glucosyltransferase)
- ANK2 (ankyrin 2)
- ARL3 (ARF like GTPase 3)
- ASCL1 (achaete-scute family bHLH transcription factor 1)
- ATN1 (atrophin 1)
- ATP6V0E1 (ATPase H+ transporting V0 subunit e1)
- ATXN7L1 (ataxin 7 like 1)
- B4GALT1 (beta-1,4-galactosyltransferase 1)
- BAHCC1 (BAH domain and coiled-coil containing 1)
- BAIAP3 (BAI1 associated protein 3)
- BBS7 (Bardet-Biedl syndrome 7)
- BHLHE40 (basic helix-loop-helix family member e40)
- BLCAP (BLCAP apoptosis inducing factor)
- CAPN9 (calpain 9)
- CASP6 (caspase 6)
- CDK13 (cyclin dependent kinase 13)
- CEP57 (centrosomal protein 57)
- CREBBP (CREB binding lysine acetyltransferase)
- CS (citrate synthase)
- DCAF7 (DDB1 and CUL4 associated factor 7)
- DDR1 (discoidin domain receptor tyrosine kinase 1)
- DDX19A (DEAD-box helicase 19A)
- DPT (dermatopontin)
- DUSP3 (dual specificity phosphatase 3)
- ENOX2 (ecto-NOX disulfide-thiol exchanger 2)
- ENPP4 (ectonucleotide pyrophosphatase/phosphodiesterase 4)
- ENTREP3 (endosomal transmembrane epsin interactor 3)
- EPHB1 (EPH receptor B1)
- FAM50A (family with sequence similarity 50 member A)
- GABBR1 (gamma-aminobutyric acid type B receptor subunit 1)
- GRIK1 (glutamate ionotropic receptor kainate type subunit 1)
- GTF2E2 (general transcription factor IIE subunit 2)
- GYS1 (glycogen synthase 1)
- H4C4 (H4 clustered histone 4)
- HLA-DMA (major histocompatibility complex, class II, DM alpha)
- ICAM1 (intercellular adhesion molecule 1)
- IFT122 (intraflagellar transport 122)
- IL17RB (interleukin 17 receptor B)
- IPO9 (importin 9)
- LBP (lipopolysaccharide binding protein)
- LINC01565 (long independently transcribed non-coding RNA 1565)
- LRFN4 (leucine rich repeat and fibronectin type III domain containing 4)
- MTCL1 (microtubule crosslinking factor 1)
- MTFR1 (mitochondrial fission regulator 1)
- PARM1 (prostate androgen-regulated mucin-like protein 1)
- PLEKHM1 (pleckstrin homology and RUN domain containing M1)
- PTPRF (protein tyrosine phosphatase receptor type F)
- RABEPK (Rab9 effector protein with kelch motifs)
- RBM6 (RNA binding motif protein 6)
- SKIC2 (SKI2 subunit of superkiller complex)
- SUGCT (succinyl-CoA:glutarate-CoA transferase)
- TLE1 (TLE family member 1, transcriptional corepressor)
- ZNF862 (zinc finger protein 862)
- ZNF91 (zinc finger protein 91)
